Organism: Homo sapiens
Source: Enrichr library LINCS L1000 Chem Pert Consensus Sigs
Set type: genes differentially expressed after treatment with a drug or compound
Resource: https://maayanlab.cloud/sigcom-lincs/#/Download

Up-regulated or higher (246):
LEFTY1, KAT6B, CXCL1, NEBL, PLXNA1, THBD, MFAP5, CFD, CEMIP, CCN2, KHDRBS3, RTN3, PUF60, CAVIN3, HMGB2, HERPUD1, CCNB1, SLC7A5, DPYD, VEGFA, GPX2, CDC16, AXL, POLR1D, MS4A6A,
PAWR, ASNS, MTHFD2, WDR6, LZTFL1, RPS4Y1, SLC38A2, S100A2, GALC, VPS13C, PCGF2, COXFA4L2, NUP107, TPPP3, LY86, BAG6, CUTA, ITGB4, SHMT2, LCK, ZNF217, PFDN4, CHAC1, MMP13, HMGB3,
AKR1C3, EOGT, ITPK1, MMP12, SIX2, COG7, PRR16, LTBP2, CTSH, SLC25A6, TXNDC9, BUB1, CLCA4, SNX7, HNRNPA1, DST, AKT3, SUN1, OLFM4, CSTA, EFHC1, RAB32, CHGB, FLG, CNN1,
SEMA3F, DIPK1A, CDK5RAP3, PLPP3, CCN1, FBLN1, PCK2, EGFR, OFD1, PROM1, DEPTOR, ZMYM2, SPA17, TCN1, SLC3A1, SPON2, FCGR2B, SERPINF1, HEPH, MARCKS, AKR1C1, ARHGEF4, NELL2, SPAG1, ZBTB18,
KRT20, AEBP1, SMYD2, ARHGEF2, PAN2, MNS1, RGS4, CYP2A6, XYLT1, TGFBI, INSR, GOLGA8A, CYBB, SLC1A5, HMGB1, NPTX2, TMPRSS4, CNOT2, ZNF331, ARHGAP32, NID1, FZD10, R3HDM2, SULF1, INA,
ZDHHC17, PIR, ALCAM, NEK2, HSPA2, CLIC4, THBS1, INHBB, PSAT1, GAREM1, FBN2, RCAN1, AHSP, TSPYL5, AKR1C2, EMX2, EYA2, MRPL48, IRS2, EPS8, DBH, CTBP2, CD200, KIAA0930, SP2,
USP3, STC1, ADRB2, DDAH1, TMPO, EML1, DDIT4, ASRGL1, LGR5, NNMT, TAGLN, AHNAK2, RIMBP2, DDIT3, STS, SORL1, NUDT15, CEBPG, DEPP1, GALNT3, ELF3, SERPINE1, SERPINB5, ST3GAL6, TOP2A,
YBX3, TUFT1, KLF10, NOTCH3, CALML4, SLC7A11, MAPK6, TRIM29, INHBA, GULP1, DPYSL2, SERPINB3, UCP2, ATF4, EIF4EBP1, TMEM131, XPOT, PIGA, MUC5B, KRT6A, SMC1A, OSBPL3, LAMB3, BTG1, DZIP1,
RIMS2, UPP1, SPRY2, GAS6, NPIPB3, OLFML1, FBXO11, MYCL, APOC1, EFCAB11, MAP2K6, CST1, CHGA, MBP, SLC7A1, MYO1B, PSCA, IGFBP4, PTEN, UBR7, ADM, HLA-DQA1, TFF3, TP63, SDC1,
SCGB2A1, PRUNE2, SFN, DDX43, PLS3, ZNF423, SERPINB4, PLEKHA5, CASP1, TRIOBP, AMIGO2, CEP57, MMP10, PABPC4, USP7, PDZD8, CREB3L1, TTC12, IGFBP3, CD302, HNRNPH3

Down-regulated or lower (249):
SDC4, SOCS1, PRKCZ, APOB, AQP1, IFI44L, CHI3L2, GPC3, FN1, CTBS, PDZK1IP1, CLU, SPOCK2, IL1RN, ADO, C1RL, IFIT5, GPX3, HLA-A, G3BP1, HSPB8, PEX11A, EGFL6, CASP10, EXOSC4,
CCL8, ERAP2, ARHGEF3, RBM47, DENND5A, AHSG, KAZN, CD9, IFIH1, TARP, NDUFA8, AUH, RPS26, TYRO3, MT2A, IFIT3, EPHX1, TDO2, IFIT1, KANK1, ICAM3, SERPINA5, BRINP2, FEZ2, SLC1A3,
DDA1, REEP1, HK2, HMGCS1, PRKAR2B, LRIG1, IL32, PDGFC, BMP2, GNAS, ENPP1, SOX9, IFIT2, LGALS3BP, NOTCH2, TSPAN8, MGP, CDS2, NDUFAF3, NSDHL, RAB13, BEX4, PEG3, ABAT, EGR2,
SNX10, AGT, IFRD2, CXCL11, ERGIC2, COLEC12, GBP1, RRBP1, DRAM1, SPTSSA, ARL6IP5, CD164, PEA15, PGC, SMYD3, DIRAS3, AK4, PDZD2, GBP2, VNN1, MRPS11, CCL20, ADIPOR2, IQGAP2, ATP1A1,
DHCR7, GALNT12, CPB1, AFP, HOPX, MAOB, IL2RA, ACAA1, MT1X, IDH1, FGF13, ITIH5, BEX1, NR3C1, SIRT3, DNAJA3, IFI44, PPIF, SERPINA1, APOC3, MT1F, LMO4, MAP7, CCK, EIF1AY,
BCL2A1, ESF1, PLIN1, RBP4, NR2F1, BST2, NSMF, UCHL1, TIPARP, SELENOP, MT1G, LYPD1, ADH1B, CPVL, MT1E, PON2, DHCR24, MT1H, TAP1, FABP7, PDE8B, LAPTM4B, CFI, ALB, MAF,
MSMO1, ALOX15B, ORM1, IGFBP5, STAT3, MFSD12, CLIC3, IDI1, LPIN1, IFITM3, EMC3, QPRT, ANPEP, FASTKD3, RASSF2, TRIM14, MRPS30, RARRES1, SERPINE2, SFRP1, NSFL1C, CLSTN2, LTF, CFB, APOA1,
GPR171, NPTX1, LUM, SCRG1, SORD, PPP1R1A, CARD8, KRT18, DAPK1, MEIS1, DNAJA1, CRYAB, TNIK, TMEM259, SLPI, RSAD2, ACP6, LPL, CCL5, SP110, GSTM3, B2M, ATP6V0E1, DYNLT1, RAB29,
PLAAT1, RETSAT, RBP1, MAVS, TF, MN1, ACSL3, SERPINA3, LTB, QDPR, DHRS2, HMG20B, MT1HL1, CXCL10, TPD52, PCNA, RBM34, FAM162A, SFTPA2, DLX2, KCNJ16, HACD1, SNX5, TNC, ADIPOQ,
TM4SF1, CCND2, KRCC1, ARHGAP25, NRN1, SPARCL1, SNAP25, AZGP1, TNFSF4, IFITM1, FGA, RAB5IF, IL6ST, FGG, MT1M, TSPAN13, SLC25A20, FMO1, HMOX2, IL17RB, NKX2-2, TNFSF10, LEPROT, MAMLD1

Set: NH-125
